Set: L-694247
Species: Homo sapiens
Database: Enrichr library LINCS L1000 Chem Pert Consensus Sigs
Set type: genes differentially expressed after treatment with a drug or compound
Resource: https://maayanlab.cloud/sigcom-lincs/#/Download

Up-regulated or higher (244):
A2M ABAT ABCB1 ABCF1 ADGRF5 ADGRL3 ADO AKAP12 ALDH1A3 ALOX5 AMDHD2 ANGPT2 ANXA3 APOLD1 ARG1 ARHGAP19 ARHGEF40 ARMCX1 ASPH ASPN ATP1A2 BCHE C1QTNF3 C2CD2 C3AR1
C5AR1 C7 CADPS2 CAMTA1 CAPNS1 CARM1 CASP2 CCN3 CD320 CD93 CDH2 CDH5 CDKN2C CDO1 CEP68 CHL1 CHODL CHRDL1 CNOT4 CNPY3 COCH COL18A1 COL4A5 CROT CSF1R
CSPG5 CSRP2 CTNNA2 CTSC CXCL12 CXCL8 CYTL1 DCLK1 DEXI DMD DPY19L1 ECI2 EDNRB EFHD2 ELK3 ELOVL2 ELOVL5 ERG F13A1 F2R FABP5 FABP7 FAM13A FAM168A FBN2
FCGR3B FGF13 FKBP11 FOXG1 GAP43 GGH GIMAP6 GNAS GNG7 GNMT GOLGA8A GOLGA8H GPC3 GPM6B GPRC5B GUCY1A1 GYPC HACD3 HEY1 HEY2 HLF HMGCS1 IFI44L IFI6 IFIT1
IFITM1 IFITM2 IFITM3 IL17RB IQGAP2 KANK2 KCNB1 KCNN2 KHDRBS3 KIF14 LASP1 LDB2 LEF1 LGI1 LMO2 LPAR6 LPCAT1 LRIG1 LRRFIP1 LYN LYVE1 MAF MAOA MARCKS MATN2
MCAM MCOLN1 MECOM MEIS1 MEOX2 MGAT1 MGP MICB MKI67 MNS1 MOXD1 MPDZ MSL1 MT3 MX1 MYBPC1 MYH10 NAP1L2 NAV3 NCALD NCAM1 NCF4 NDRG2 NES NFIB
NKX2-2 NLGN4X NME5 NPAS3 NPTN NPY NPY1R NR2F2 NRN1 OAS3 OGN OXTR PALMD PDE2A PDZD2 PEX11A PIPOX PLAT PLK1 PLK2 PLN PLP1 PMP2 PNMA8A PODXL
PPP2R2B PPP3CA PRRC2A PTHLH PTPRN2 RAPGEF4 RBP1 RELN RGS5 RNASET2 RNF144A ROBO1 RORA RPS6KA1 RRAGD S100A11 S100B SACS SC5D SCGB1A1 SDC2 SELENOP SERPINA5 SFRP1 SGK1
SLC15A2 SLC16A2 SLC1A1 SLC6A1 SLIT2 SMARCA1 SNRK SNX10 SOBP SORBS1 SORL1 SPARCL1 SPATS2L SPRY1 SPTSSA SRPX SSR3 ST3GAL5 ST6GAL1 STAB1 STUB1 SUV39H1 SYBU TAPBP TBX2
TCAF1 TF TGFBR2 THBS1 THBS4 TIAM1 TIE1 TIMP4 TLR7 TMEM47 TNC TNFSF10 TSPAN7 TUBB2B UGT2B28 UGT2B4 ZDHHC14 ZFHX4 ZYX

Down-regulated or lower (248):
ACOT13 ADAMDEC1 AGR2 AIMP1 AKR1B10 AKR7A3 ALCAM ALDH1A1 ALDH2 AMOTL2 ANXA10 AP1AR ARL14 ASNS ATF3 ATP10B ATP5PD AVPI1 AZGP1 BDNF BEX1 BIK C2CD5 C4BPA CA12
CACNA2D2 CALML3 CAPG CCL19 CCNB1IP1 CD9 CDH17 CDKN2AIP CEACAM5 CEACAM7 CELSR1 CEMIP CEP57 CGA CHAC1 CHI3L1 CHMP1B CHMP4A CIAO3 CKB CLCN3 CLTC COL11A1 COL1A2 COL3A1
COL5A2 COL6A3 COL8A2 COMP CORO1C COTL1 CRIP1 CST6 CTSE CTSK CXCL10 CXCL11 CXCL13 CXCL9 DBI DDIT3 DNAJA3 DNAJB6 DPYSL3 DSTN DUOX2 DUSP1 DUSP5 EFHD1 EIF5
ELF3 ESRP1 EXPH5 FBP1 FLG FMOD FTH1 FXYD3 FZD5 G6PD GALNT12 GALNT6 GATA6 GCH1 GDF15 GDF3 GGT1 GGTLC1 GJA1 GOLGA5 GPNMB GPRC5A GPX2 GSE1 GSTP1
GSTZ1 GTPBP8 HAL HERPUD1 HGD HK2 HLA-DQB2 HMOX1 HSPA6 IDO1 IER2 IL7R IMPA2 IRF8 KCNN4 KCTD5 KLF4 KLK10 KLK12 KLK6 KRT23 LGALS2 LHFPL2 LPAR1 LRP8
LRRC15 LSM5 LTBP1 LUM MALL MAP7 MFHAS1 MLPH MMP11 MMP12 MS4A1 MTMR11 MTRR MYB MYRF NDNF NEBL NINJ2 NLRP2 NMRK1 NNMT NPR3 NR4A1 NUPR1 NVL
ODC1 P3H2 PAPSS1 PAPSS2 PCK2 PDGFC PDGFRA PFDN4 PLAAT3 PLAAT4 PLCXD1 PMM1 PMP22 PPP1R3C PRPSAP2 PRSS16 PTGDS PTGES PTX3 PYGB RAB25 RAB32 RBM34 RCAN1 RHOB
RHOBTB3 RIOK3 RNASE6 RND3 RRAGC RRAS2 RUFY3 RXYLT1 S100A10 SCGB2A1 SCNN1A SDC4 SEC61G SEH1L SEMA4A SH3YL1 SHB SHMT2 SIK1 SLC16A5 SLC16A6 SLC30A1 SLC30A9 SLC35B1 SLC3A1
SLC67A1 SLC7A11 SLC7A7 SLCO4A1 SMAD6 SMYD3 SOD2 SOX9 SPINK1 SPINK5 SPINT1 SPINT2 SRC SRD5A1 SRGN SS18 STC2 SULF1 SUPV3L1 SURF1 TACSTD2 TALDO1 TCEA1 TCTA TGIF1
TLR4 TM4SF1 TMEM158 TMEM165 TNFAIP6 TNFAIP8 TNFRSF9 TPD52 TPSAB1 TPSB2 TRAPPC3 TRIM16 TSC22D3 TTC39A TUFT1 TYMP UFSP2 UGT8 VPS28 WNT5A XBP1 YTHDF1 ZDHHC13
